(R)-Bicalutamide-1400 mg/kg in CMC-Rat-Kidney-1d
Rattus norvegicus, Enrichr library DrugMatrix

Set type: genes differentially expressed in rat or human cells and tissues after a compound
Resource: https://ntp.niehs.nih.gov/drugmatrix/

Up-regulated or higher (324):
Aadat Abcb6 Acaa1b Acadl Acadvl Acly Acsm2 Adtrp Auh Agxt2 Ak3 Alad Alas2 Anapc2 Anp32a Anp32e Anpep Anxa1 Apoe Arf5 Arl6 As3mt Atp2b1 Atp5f1c Atp5f1d
Atp5mc1 Atp5mc2 Atp5mf Atp5pb Atp6v0b Bcap31 Bles03 Bsg Btf3 C10h5orf15 C5h1orf210 C7h8orf82 Ca2 Calm2 Calm3 Calml4 Camk2n1 Cbs Ccl6 Ccng1 Cdk1 Cela1 Ces1c Cfl1 Chd1l
Chkb Chmp5 Ciao2b Clta Cmbl Cnppd1 Cog2 Col4a1 Col4a5 Commd6 Copa Cops6 Coq3 Cox7b Cpa3 Cpt1a Creg1 Crym Csde1 Cstb Ctsh Ctsl Cubn Cyp2e1 Dcxr
Ddc Ddx27 Decr1 Dnajc8 Dpp7 Dram2 Dus1l Dusp11 Eci3 Ehhadh Eif4a1 Eif5 Emc3 Ephx2 Erlin1 Esd Espn Etfb Ethe1 Exosc4 Ezr Fahd2a Fbp1 Fcgrt Fgf9
Fibp Fmo1 Folr1 Fst Ftcd Fth1 Furin Fxyd2 Gadd45a Gal Gchfr Gdi2 Glmp Glul Glyatl2 Gng13 Golga7 Gpx3 Grpel1 Gstp1 Gstt3 Gtf2h5 Haao Hadh Hadhb
Hand1 Haus4 Hcfc1r1 Herpud1 Hexa Higd2a Hmgb1 Hnmt Hnrnpk Hoga1 Hpn Hsbp1 Hsd17b10 Hspa5 Hspa8 Hspe1 Hypk Idh3g Ing4 Inmt Ipo7 Kat5 Kdelr1 Khk Klk1b3
Krt7 Kti12 Lamp1 Lamp2 Lamtor2 Lamtor4 Ldhal1 Lgals3bp LOC690109 Lrpprc Ltap1 Lyz2 Maf1 Maged2 Mat2b Mccc1 Mgp Mgst1 Mif Mpst Mrpl30 Mrpl43 Mrps23 Mrps24 Mrps25
Mrps33 Mrps35 Mtmr6 Mxd4 Myh9 Napa Nat8f3 Ndfip1 Ndufa10l1 Ndufa3 Ndufb10 Ndufb11 Ndufb8 Nedd4 Nherf1 Nid2 Ninj1 Nit2 Nme1 Nme2 Nnt Nop53 Npm1 Nrep Nudt18
Oplah P4hb Park7 Pbld1 Pcbp4 Pdcd2 Pde6d Pdzk1ip1 Pef1 Pgcka1 Plac8 Pllp Plpp2 Ppp1ca Ppp1r1a Ppp2ca Prdx2 Prelid1 Prph Prss8 Psmc2 Psmd4 Psph Ptcd3 Ptpa
Pyroxd2 Rab29 Rap1gap Rbbp7 Rbp1 Ren Retreg1 Retsat Rho Rhoc Rnasek Rnaset2 Rnf5 Rnf7 Rnls Rpl10 Rpl23 Rpl29 Rpl32 Rpl35a Rps10 Rps11 Rps15 Rps17 Rps19
Rps6 Rps8 Rpsa Scn1b Scnm1 Sctr Sdf4 Sdhd Sec11a Selenof Selenoh Sephs1 Sephs2 Septin4 Skic8 Slc22a1 Slc22a12 Slc22a18 Slc22a2 Slc2a5 Slc37a4 Slc38a3 Slc3a1 Slc6a18 Slc7a12
Slc7a7 Slco2b1 Snn Snx2 Sod1 Sod2 Son Spcs3 Spp1 Stard7 Stmn1 Sult1c2a Tagln2 Tarbp2 Tff3 Tgm2 Timm13 Tmcc2 Tmed2 Tmem147 Tmem256 Tmlhe Tmt1a Tns1 Top1
Tpt1 Trappc2 Trappc2l Trappc5 Trim35 Tst Tuba1b Txn1 Txndc15 Tyrobp Ube2g2 Ubr5 Ugdh Umod Ung Use1 Vkorc1 Vps25 Wls Xpo1 Xylb Ybx1 Ywhah Zfyve21

Down-regulated or lower (276):
Uqcrh, Lactb2, Ip6k1, Isg20l1, Smpd1, Slc25a3, Inhbe, Nap1l4, Xpo7, Stat3, Nudt4, Bnip3l, Calb1, Gldc, Pah, S100a4, Sarnp, Wdr13, Etnk1, Dst, Pcbp1, Maf, Msrb1, Spp2, Pgk1,
Hsd11b2, Fam98a, Akr7a3, Rps3a, Ldha, G0s2, Cd63, Pabir1, Osgin1, Hmga2, Comt, Tsku, Gatm, Atp1b1, Flna, Mcrip2, Mrps7, Nit1, Tardbp, Cert1, Trak1, Aldh6a1, Atp6ap2, Depp1, Klf9,
Ndel1, Stk10, Sumo3, Sae1, Hacl1, Cycs, Kmt2b, Naxe, Slc19a1, Abhd17c, Bri3, Atp1b3, Entpd4, Bzw1, Banf1, Eef1b2, Rrp7a, Mag, Rbpms2, Mpnd, Sert1, Rab17, Ndufa5, RGD1565157, Ahcy,
Hbs1l, Pccb, Lrpap1, Arl2bp, Itm2c, Nlrp6, Dusp7, Ptpn11, Nedd8, Mgat4b, Eps8, Psma6, Ghdc, Apcs, Slc38a2, Plau, Slco1a1, Micos10, Slc25a30, Dstn, Ptgr1, Pklr, Pnrc1, Ggh, Atp6v1c1,
Cdh1, Rpl39, Ccdc43, Mrpl32, Psmb7, Mtarc2, Mpc1, Pts, Usp2, Fbxo7, Enpep, Rnf19a, Bkgd, Cisd1, Cmtr1, Fahd1, Echs1, Lage3, Faap24, Rhot1, Bms1, Ntmt1, Pecr, Cpeb4, Ccdc47,
Zfp36l1, Cdo1, Ipmk, Rin2, Dusp3, Cdc42, Gpat4, Gsta2, Zfp354a, Terf2ip, Adora3, Med1, Gpm6a, Polr2c, Uso1, Pacc1, Gsta3, Atp5mc3, Glod5, Tsc22d1, Dnpep, Nlgn2, Samm50, Tmem50a, Plekhb2,
Serping1, Sult1a1, Popdc2, Abcb10, Akr1a1, Churc1, Wdfy1, Tacr1, Cp, Atp5f1a, Sub1, Mrfap1, Coa5, Palm2akap2, Uba3, Vdac2, Dusp2, Sdhb, Perp, Capn15, Jade1, Cltrn, Cxhxorf38, Pttg1ip, Fhl1,
Ptpn21, Pgam1, Gk, Atg12, Cope, Apoo, Pole4, Ola1, Tmbim6, Tspan3, Fmnl1, Papolb, Akr1b1, Vdac3, Txnip, Dpp4, Atrnl1, Canx, Slc16a1, Gpha2, Epb41l5, Cipc, Ctsc, Scn4a, Ddit4l,
Atp6v0e2, RGD1561181, Mrpl17, Isyna1, Wdr83os, Gbe1, Araf, Uqcrc2, Rraga, Rnpep, C1qbp, LOC103690178, Rpl6, Smad5, Hsd17b1, Rbm8a, Arl15, Nipsnap1, Sar1b, Acy1, Guk1, Mgat3, Cpd, Ube2z, Ccn2,
Tubb4b, Ldhb, Ndufaf8, Hrg, Acadm, Mmp2, Tpm2, Ranbp9, Klc4, Aifm1, Hmgn1, Psmb3, Cdc50a, Slc4a4, Cavin3, Vps9d1, Rack1, Mrps5, Rmnd5a, Cndp1, Fam120a, Mdh2, Wsb2, Ciapin1, Acta2,
Psma4, Galnt11, Upb1, Ibsp, Ubl3, Rbis, Slpi, Pck1, Nfe2l2, Gucy1b2, Wbp2, Tceal9, Gclm, Ndrg1, Echdc2, Swi5, Tmed7, Rab3ip, Rarres2, Psat1, Hao2, Defb1, Clpx, Bckdhb, G6pc1,
Atp6v1a
